Cell-essential genes in NB1
Homo sapiens, BioGRID ORCS

To identify gene hits at an FDR < 0.05, ORCS estimated FDRs for the CERES Avana dataset using customized gold-standard positive and negative sets of genes. The custom positive set included genes essential in at least 90% of cell lines in both the CERES Avana dataset (PMID:29083409) and the 10 lines included in Bertomeu et al. (PMID:29038160). The custom negative set included genes essential in zero cell lines from one of the two datasets and in <=10% of the other dataset.

Cells: NB1 (Neuroblastoma Cell Line)
Setup: Timecourse, 21 Days
Phenotype: cell proliferation
Library: Avana (CRISPRn, knockout, Cas9)
Format: Pool, negative selection
Genes scored: 17670
Analysis: CERES
Hit criterion: Score.2 (FDR) < 0.05
Study: Meyers RM (2017), PMID 29083409

Hits (1729):
RAN, TXNL4A, AIRIM, POLR2L, TBC1D3C, RPL4, RACK1, POLR2J, SNRPD1, DPAGT1, PSMB6, BUB3, SS18L2, PSMB3, POP5, RRM2, WEE1, RPL12, DBR1, FAU, CDCA8, FARSB, EEF2, NIP7, THAP1,
SNRNP200, RPL37, H3C15, CHAF1B, YRDC, RPS20, PSMD6, RPP21, HAUS1, POLR1C, RPL23, CDC123, PSMA3, RPS29, PSMD7, SUPT6H, ZMAT2, PRPF19, POLR2I, WDR43, NUP43, NCBP2, PRELID1, DNAJC9, MED30,
VPS25, RPL9, SARS1, EIF2S1, RPL11, XRCC6, COPB1, GINS2, AFG2B, LSM2, SRSF7, POLR3K, EXOSC8, KIF11, RPS6, UTP4, TRMT112, RPS11, SNRPA1, WDR75, MARS2, COPS6, CDC5L, RPA2, TAMM41,
MMS22L, RNGTT, AARS1, RPL19, RPS25, MED11, NCAPG, SRSF2, NFS1, CDC45, CDC27, CDK7, DDB1, CPSF4, CCND1, SF3B5, SNAPC1, DONSON, TAF8, SFPQ, CPSF1, ESPL1, PSMG4, PRPF38A, CDC23,
MIS18A, POLR2D, EIF3G, CENPW, RPL27, SNRPB, TBC1D3H, UBE2M, RRM1, POLR3A, PRPF38B, RAD21, CDAN1, DAD1, TAF6, RNPC3, MAK16, DDX41, CDC16, RPL8, PSMA1, RPAIN, FCF1, KPNB1, LTO1,
COPS5, RPL10A, SBDS, SF3A2, PPWD1, SNRNP25, SMC4, SAP30BP, RUVBL2, NELFB, RFC3, RPS3, MRPS11, ATP6V0C, TOP2A, DHX33, ARMC7, PAFAH1B1, CDT1, LUC7L3, RPLP2, TRIAP1, YARS2, RFC2, RPS8,
SRP14, RPLP0, DHX37, RPS19, SF3A1, RPS27A, PCNA, SNRPD2, RBM22, HNRNPH1, MRPL33, SRBD1, PSMD14, UTP15, NUP93, PDCD2, LSM7, HSPA9, SEPHS2, PLK1, DDX49, ADSL, INTS11, CCT4, ORC6,
EIF3A, TINF2, MRPS23, ATP6V1B2, RPL17, RUVBL1, HSPE1, ZNHIT2, RAD9A, ANKLE2, BUD31, RPS15A, SF1, MRPL21, MRPL4, LONP1, NIFK, ATP6V1F, RSL24D1, RPS28, RPS9, CSTF3, CIAO3, PELO, MAD2L2,
SOD2, RPP40, LRR1, POLR3H, PSMA6, MRPL57, POLE2, DTYMK, CIAO2B, SF3B4, NOC3L, SAE1, SRSF3, GEMIN5, CFAP298, SMC2, EXOSC4, COPG1, CHORDC1, ST20-MTHFS, PHF12, PRPF31, RBM39, NDUFB4, CDK1,
CDC20, PAK1IP1, CLNS1A, SNRPF, YARS1, COG3, SYS1, RPS13, EIF5, HEATR1, OIP5, DHX8, WDR82, CHMP2A, SNAPC3, ANAPC11, VHL, ZPR1, TIMM10, ELOB, MASTL, EIF4A1, CCT3, LETM1, DCTN6,
SF3B1, HNRNPK, RPA1, YPEL5, RPL27A, H3C13, ALG2, NEDD1, PPP1R8, RPS16, GINS1, TRAPPC1, PAXBP1, PDRG1, PSMD4, DYNLRB1, DUT, SSU72, TIMELESS, SMU1, INTS9, RPL18, TTC27, CRCP, CDC6,
SEC61A1, URI1, SDHD, KANSL3, EIF6, RPL31, PFDN2, MCM2, POLR2C, MYCN, PHOX2A, CHMP6, ATP2A2, MRPL49, TONSL, XPO1, U2AF2, CDC7, PUF60, RPL7, LYRM4, DDX56, ARL2, NACA, TMED7,
WDR77, BIRC5, SOD1, PSMC6, SNW1, HAUS5, RPS3A, RPS24, CEP43, THOC1, EIF3B, SPC24, MICOS10, EIF3H, SUPV3L1, PABPC1, LRPPRC, RPL24, RPL7A, HARS2, INTS3, SF3B3, SNRPE, PGD, RPL6,
TOMM40, WDR74, GPN1, CPSF3, TAF1C, FBL, NOL10, RNMT, ACTR1A, RPL32, ETF1, RACGAP1, COX17, PMPCB, EMC3, POLR2B, RARS2, MED6, RRN3, EIF3E, ATP6V0B, COPA, PHF5A, PSMC5, NMD3,
CYC1, GTF2B, RRP15, NOP10, BRF2, PMF1, PSMB5, RPAP1, WBP11, KARS1, PSMB4, PCBP2, POLD3, TPX2, RMP64, PRPF8, MIB1, RPN1, CHERP, SNAPC5, HNRNPC, POLR2A, DHPS, NMT1, YKT6,
CTCF, RBM25, WDR18, HDAC3, H2BC11, FXN, TRRAP, UBA2, PSMA7, FAM86B1, CPSF2, H2BC18, CLTC, TBCB, XAB2, VPS13D, THOC3, RPP30, ROMO1, WDR1, ELP5, SLC4A1AP, CENATAC, POLR1H, GTF2A2,
COX7C, MIS18BP1, GTF3A, SRSF11, ACTR2, SASS6, SRFBP1, CCDC59, GUK1, DDX47, SUPT5H, BUD23, NOC4L, RPL36, QARS1, CHEK1, ARCN1, SNRPC, DCTN5, HYOU1, TRAPPC4, TERF2, SSRP1, SF3A3, RNF168,
NCAPD3, TCP1, NAA15, PPM1G, CSNK2B, SULT1E1, TARDBP, SMC3, MRPL16, VMA22, PSMD3, COPB2, ZBTB11, PPP4C, TARS1, SLC39A7, EIF3CL, DTL, PCF11, GRB2, PCBP1, PMPCA, URB1, EIF3F, OSGEP,
MNAT1, MCM7, ALDOA, MDN1, PTPMT1, GPN2, SAP18, REXO2, SDE2, TERF1, DYNC1H1, SMARCB1, SNRNP27, CIAO1, NCAPG2, TSR1, DDX24, CCNL1, AK6, RABGGTA, NOP56, MRPL10, FMC1-LUC7L2, NOP58, IRS2,
DHDDS, MCM4, TOMM22, RPL13, THOC7, ISCU, KTI12, XRCC3, NDUFB10, CHMP5, UTP20, PKM, ELP1, ZNF217, MVD, MRGBP, RPS14, RPL14, NUF2, PSMG3, MTBP, UBL5, ESF1, RRS1, NAE1,
SMN2, RCC1, SART1, PRIM1, NDC80, CWC22, SPC25, NOTCH2NLA, GLRX3, NUS1, PSMA5, SPOUT1, LSM8, TRNT1, DDX10, RABGGTB, PWP2, ZNF830, DNAJC17, RBM8A, MED8, HINFP, CCDC86, ACTL6A, POLD1,
BYSL, IMP4, RGPD6, MTREX, WDR7, ALK, INTS6, MARS1, HIRA, MRTO4, CHD4, SENP6, TRAPPC8, MED17, POLR1F, CHCHD1, TTI2, KRI1, EXOSC10, NOL9, PPP2R1A, SGF29, POLR2E, PDCD11, TUT1,
POLR1A, TBCA, CACTIN, EIF3M, SON, H2AC20, ANKRD20A2P, MED1, ATP1A1, METTL16, PDCD6IP, CINP, WNK1, ELP6, CENPN, CKAP5, RBM4, GNL2, DDX55, TNPO3, FOXD4, NARS1, VCP, NEDD8, COQ2,
RPS12, ANAPC4, MRPL53, MCM5, UMPS, EMC7, GEMIN6, KIF18A, LSM12, IMP3, ELP3, PSMD13, GLRX5, RPL5, OR4F4, NLE1, ATP5ME, GTF2E1, MRPL27, PELP1, WDR5, MRPS22, NCBP1, EEF1G, GPN3,
MTOR, RPE, TANGO6, SMG1, RIOK2, PPP2CA, FEN1, WDR46, GMPS, PSMA2, STRAP, IPO7, MRPL39, ECD, RPS18, SDHB, IK, TAF5, NDUFS5, RRP12, SLC30A9, OTOP1, UBTF, HSPA5, SYF2,
KIF23, XPO5, MYC, PHB1, GINS4, NSF, FNTB, TUBGCP2, HAUS6, RPL3, SCFD1, NRDE2, GRWD1, EFTUD2, PRMT5, TXN, CHMP4B, NOP9, MRPS24, C1D, VPS51, POLR3B, NUDT21, NUP133, POP7,
MRPL41, CWF19L2, RPL23A, ADAT2, RAE1, COX11, SNAPC2, PSMG1, SLC7A6OS, TAF7, CCT2, MRPS5, PAM16, RBBP4, USP7, DDX21, TFRC, CDC37, MRPS12, ATL2, CEP192, MRPS21, PSMC3, SLU7, GINS3,
BOLA2, ATF4, PABPN1, TEDC2, CDK6, CENPA, PPA1, ELOA3BP, KIN, SF3B2, DARS1, MRPL43, NOP16, DDX27, TICRR, ATP6V1A, PPP1R11, RNPS1, PRMT1, GARS1, MFAP1, DHX15, RUMY2, MRPS6, RPL15,
INCENP, H2BC13, TGS1, MRPL14, CHAF1A, IMPDH2, COPS8, ACD, IPO11, MRPL18, RPS17, RFT1, VPS41, SEM1, EXOSC2, RBBP6, AURKB, NRBP1, COX5B, RBBP8, RPL18A, NOP2, BRIX1, MRPL38, SEC13,
CDK11A, TBCC, PFDN6, PNPT1, NOB1, VPS33A, NUDT4, EXOSC1, SMG6, CENPX, MYBBP1A, GPS1, NAA50, PPIH, NUTF2, ERCC2, MAT2A, MLST8, PET117, U2SURP, NDUFAF3, PPP2R3C, ACTR10, CAPZB, ARGFX,
TARS2, IPO9, CARS1, COA7, AARS2, TPI1, USP36, LBH, PSMD1, GRPEL1, ELL, CUL2, NSMCE3, PRC1, PGS1, CUL1, SLC7A5, ZNF559, SNRPD3, GTPBP4, NDC1, DCLRE1B, MED9, MRPS9, NDUFB6,
USP5, DPH3, PRPF40A, ZNF676, BRF1, POLG2, PSMA4, ARGLU1, XRCC5, CRNKL1, NUP88, SNU13, RPL35, RPS23, YJU2, PPIL4, CDCA5, EPOP, MRPL15, RAD51D, DENR, PSMD11, ZNG1B, ARIH1, POLR2K,
ANAPC2, XRN2, MRPS16, AAMP, NUP205, CCNA2, CTNNBL1, RBM28, SNRNP40, RBBP5, ALG11, CYCS, PSMG2, TFAM, NUP85, RPL26, GAR1, NPAT, TLX2, ATP5MF, HNRNPA2B1, AP2M1, AURKA, RPL37A, ILF3,
EWSR1, ACTR6, BOP1, IFT172, ZNF407, NXF1, TKT, SNRNP70, RBAK-RBAKDN, SLC25A3, TOP3A, BRD4, AP2S1, NIPBL, ILF2, EIF2B1, RPA3, TADA1, SLC3A2, RBM17, AFG2A, EIF3I, ZNG1E, SATB1, H2AZ1,
PSMB2, CNIH4, NBPF3, PSTK, MED19, RSL1D1, UTP23, DDOST, PPP1R2, AFG3L2, DDX54, ERH, PRPF6, C19orf53, EIF3D, MMS19, DPH6, ERAL1, HARS1, H2AX, COQ4, OSTC, KRR1, CTDP1, CCNH,
LSM6, TAF10, CENPH, DNAAF10, EBNA1BP2, SRRM1, BORA, HOXC10, CCT5, TOPBP1, EIF1AD, GATA3, CDK9, ATP5F1B, PSMC2, POLE, SNRPG, NOL6, POLR2G, YY1, IARS2, TICAM2, HSPD1, STT3B, MVK,
DNM2, DHODH, GPX4, SMNDC1, CNOT3, HNRNPM, HECTD1, CIAPIN1, CTR9, PIK3C3, BUB1B, POLA2, RAD51, GAPDH, RBM48, WARS1, UFD1, SPCS2, EIF2B4, YAE1, PPP1R7, STX5, NHP2, ALG14, PARS2,
CNOT9, RPS27, JAZF1, PRELID3B, COPS9, AQR, PTCD3, PPA2, SEH1L, AQP7, BCLAF1, RPS5, H2BC4, SUPT7L, CLP1, DIS3, GTF2E2, CTU2, SBNO1, EP300, SRP54, PLA2G10, RPN2, DDX42, METTL1,
UBE2D3, DNM1L, TRAPPC3, GEMIN4, NPIPA1, PPP1R15B, SHQ1, NDUFA6, NOA1, VPS18, DHX36, CMTR1, INTS4, CHCHD4, UBR5, INTS5, GRSF1, EPRS1, PPP1R10, TMEM258, CEBPZ, GPI, RPUSD3, UBC, POLD2,
TAF5L, METTL17, PPAT, USP17L5, SNF8, PRORP, HAUS3, CENPK, ATR, DDX51, PPAN, CNOT1, RPUSD4, EP400, MRPL17, KANSL2, PI4KA, TUBGCP6, H2AC4, MED4, MRPL12, SRD5A3, STAT5A, MRPL36, ZMAT5,
TUBG1, DR1, MIPEP, NFRKB, NAT10, RMND5A, FIP1L1, CDC40, MBD3, NOL7, NSMCE1, POLG, MRPL35, EIF2B2, EEF1B2, NRF1, TUBB, FNTA, WDHD1, FDXR, MST1, RPS15, RBM14, MAB21L1, STN1,
DDX23, POLR2H, BMS1, PYM1, CDK2, CHKA, DDX11, ZC3H8, NMNAT1, TRA2B, BUD13, ATP5F1D, FGF10, HYPK, SRSF1, CSE1L, ZNF207, PTPN11, ZNHIT3, TMA16, TUBGCP5, SLC2A1, ZBTB17, WDR55, YBX1,
METTL23, NELFA, ISY1, UQCRC1, ZRANB2, EXOSC7, ANP32E, UQCRC2, EEF2KMT, UBA3, EEF1A1, SEPSECS, NHLRC2, RPP14, ATP5F1E, RPL17-C18orf32, TIMMDC1, SNRNP35, MRPS14, EIF2B3, SINHCAF, TMX2, KLC2, TELO2, ZMYND8,
SMG5, NVL, LRP8, HAMP, BANF1, ZBTB35, UBR4, PPP6C, ACTR8, DCTN2, EXOSC6, HEMK2, BCAR1, GTF2H4, NDUFA8, GNB1L, MED26, ECT2, H2AC12, MRPS18B, GET3, WDR83OS, BARD1, NAPA, MRPS31,
ZNF687, LINC02875, RTRAF, HAUS4, ANAPC5, SRSF10, ATP5F1C, ANAPC13, GSPT1, RABIF, ABCF1, LSG1, IER3IP1, VARS1, TPR, LSM3, TMED2, ABHD11, GSTT2B, FRG2, EIF4A3, RHOQ, KRTCAP2, FASTKD5, CDC42,
PDAP1, ATP6V1G1, IARS1, VMA12, RPS2, DBF4, UQCRH, WBP1, JMJD6, RIOK1, GGPS1, SDHA, MAX, FNDC4, IFITM3, RPLP1, PAGR1, LAMTOR2, PRKRA, ZC3H18, PSMD12, ATP6V1D, TIMM13, PTPA, NDUFB8,
PSMB7, HUS1, TTI1, NDUFS1, UPF1, UROD, NDUFS3, C16orf86, DCTN3, MOCS3, NCAPD2, C3orf38, TUBGCP4, ASCL1, MRPL45, SUMO2, TTC1, C8orf33, PPARGC1B, UTP11, INTS7, U2AF1, DSN1, EPN3, POLR1B,
AKIRIN2, KRTAP5-7, MRPL13, UQCRFS1, UBE2O, SART3, PLRG1, NOP14, MICOS13, ZNF492, USP8, TSEN54, CCAR1, DYNC1I2, TXNRD1, NDUFC2, PSMD2, AHCY, DICER1, MTG2, RCC1L, APC, CDIPT, SCAP, GCN1,
LAMTOR3, SACM1L, BRK1, ABHD13, SYMPK, RUSC1, PWP1, STIL, SPCS3, YEATS4, EMC1, RTF2, NAA30, MRPS10, DMAP1, TDP2, PPP1CA, GOLGA8K, RNF4, EIF4G2, OR4K1, COPS3, COPE, KRABD5, FRG1,
PLK4, SLC25A22, DERL2, CMPK1, NR2C2AP, SRRM2, RFC4, HSD17B12, ZNG1C, MRPL50, POLR1E, MRPL1, BCS1L, SRPRA, NDUFAF8, CARM1, FBXO5, NCAPH, HSPA14, SMARCE1, NPLOC4, CSH2, COPS4, 729574, MRPL54,
YJU2B, ANAPC15, TSFM, RNF8, DNM1, RPF1, TADA2B, NDUFA11, MPHOSPH10, DHFR, CEP131, TSLIG3B, CSTF1, MRPS28, SRPRB, GATC, ZCRB1, GMPPB, VPS28, H2BC6, ZNF574, MRPS34, DOLPP1, MED18, MRPS18A,
MED29, TAF1D, PPIL1, CXXC1, HSP90B1, CLASRP, NDUFAF7, MT2A, MKRN1, PHB2, SETD1A, STON1-GTF2A1L, SNIP1, NSA2, COX16, INTS1, UBE2N, PUS1, HJURP, AHCTF1, LCLAT1, METTL14, POLR3F, PPME1, TTF2,
RTF1, MTPAP, CCDC121, SEC16A, TSACC, NCKAP1, PRRC2A, ESS2, H4C15, DNAJC8, ADRM1, GOLGA6A, GTF3C6, RPL22L1, FAM25G, MTRNR2L8, TPT1, POLR3E, ISCA2, MRPS7, KIF18B, EIF4E, PPIA, DCPS, MSTO1,
RAD51C, WDR25, MCM3AP, TBCD, TIMM23, UBQLN4, EEFSEC, SERBP1, LSM4, PIK3R4, GTF2A1, TTK, EMC4, MRPL32, KDSR, E2F6, UNC45A, USPL1, SLC7A11, INS, FAM133B, RBM19, ELAC2, TUBB8, STUB1,
TIMCC, PSMD8, NUDC, ZBED11, OVCA2, UQCRQ, RTCB, TRPM7, DDX1, KCMF1, PAICS, WDR12, VIRMA, ATP6V1H, RPSA, BAMBI, ZNF442, UTP3, PRPF3, ARPC5, PPY, CEP85, SCNM1, KRTAP4-2, MANF,
CARS2, PDCD6, POLE3, COX6C, PSME1, MIMS1, PPRC1, UQCC1, MRM2, SRP72, ICE2, PHAX, KAT8, TUBE1, SUPT16H, MED10, UFM1, LSM5, DPM2, ARF4, WDR73, NUP54, TSPYL5, RPL28, BANP,
RTTN, SOX2, ALG1, NFYC, RNASEH2A, MRPL46, ELOA, TRAIP, POP1, INTS10, COASY, RPP25L, NUP62, USP10, MRPL34, METTL3, NUCLEOLIN, RSAD1, MAU2, PNN, RIF1, CRKL, COPZ1, NCAPH2, UPF2,
RAP2A, TEN1, C1QBP, HMGCS1, URM1, CFAP20, MED22, PTPN23, NELFE, NDUFAB1, COG6, BRCA1, ANAPC1, PKMYT1, TOMM20, SEC61G, PDCD7, RPAP2, POLR3D, NAF1, NBAS, WDR4, RAD17, RAC3, TRAPPC11,
MED28, CCNB1, SNRNP48, MRPL55, CCT8, NDUFS8, DDN, CRLS1, ATXN7L3, PLGLB2, LAMTOR4, COX5A, PTBP1, FARS2, MEPCE, EIF3J, PES1, RPAP3, UQCRB, COG2, COXFA4, SCO1, FERMT2, E4F1, SRSF6,
ANKRD17, UBAP1, GTF3C5, ICE1, RPL38, ANKRD49, DDX46, LENG8, NDUFS2, COX4I1, CYP2A13, FANCF, SEC63, ZFR, BORCS8, COX19, SETDB1, DDX18, GALP, ADNP, ATP6V1E1, MRPL40, DDX59, NFYB, MRPL2,
TSG101, DPY30, CHMP7, BCL2L1, RNF181, PTAR1, NUP153, SKA1, SLC25A10, WDR3, SUPT4H1, WDR54, ASF1B, RPIA, VPS4A, MYO1H, HNRNPA0, MRPL28, SDHAF1, CLK2, PDS5A, PPM1D, RFC5, ADSS2, ACO2,
ORC1, HMGCR, PFN1, BRCA2, SUGP1, UNC50, POLR1G, CASC3, PPP4R3A, MAP3K11, FOXRED1, H1-4, CSNK1A1, DHX16, UBE2L3, MRPS26, PGAM1, STIMATE-MUSTN1, NAA35, MOG, EDAR, MRPS25, DCTN4, PCID2, TBL3,
CIT, NPB, GFM1, MDC1, EXOSC3, NOLC1, ABCE1, MEN1, C2orf68, H3-3A, SMG8, TFAP4, KDM2A, RRP7A, LCE1C, CFDP1, AASDHPPT, ARHGAP11B, PYROXD1, RPS19BP1, NUP98, THAP11, EIF1, TEX10, TIPRL,
CDC73, PDE12, COX18, THG1L, OR4N2, NAPG, MINDY1, MCM3, RNF14, SKIC8, H2AC13, ATIC, ATN1, LYRM2, EFL1, NOM1, YTHDF2, PAXIP1, RPTOR, DNAJA3, SRRT, GTF2F2, UBE2Q1, MIDN, UBE2I,
WDR48, KHDC4, MRPS35, ZNF763, MPHOSPH6, ZNF692, ARRDC1, DNAJA1, COQ5, NUBP2, LPA, SEPHS1, SUGT1, ZBTB45, TACC3, PEDS1-UBE2V1, GNPDA2, TLK2, TLN1, TP53RK, TFB2M, UQCC2, TGIF2-RAB5IF, SRCAP, OR4F21,
AMD1, ZNF236, SETD5, SUCO, H2BC14, NFKBIE, HOXD11, IPO13, GSTM4, TUBGCP3, SFSWAP, RMI1, EARS2, POTEG, RPL34, MIOS, MDM2, AGAP6, RBM34, CDIN1, H2AC8, RPL7L1, TEDC1, ZNF468, COX15,
NUP107, SRP19, DPPA5, GOSR2, BRAT1, ZNF33B, HOXA11, CEP135, COA6, VMP1, COA5, NKAPD1, CDH15, KAT5, RPL41, DLST, SNUPN, PPP1R3E, ATP5PF, MCMBP, ARFRP1, CENPT, MED15, POLE4, DDX19A,
NOP53, PFDN1, KBTBD2, POLR2F, AAAS, ZNF253, CASQ2, VPS35, MRPL37, GLE1, TPH2, ELOVL1, NPEPPS, CYP27B1, NOL8, GGNBP2, GNL3, POU5F1B, CTDSPL2, FAIM, GGTLC2, CHTF18, RINT1, NUP214, RASGRP1,
MOK, VPS29, NME3, OPA1, DOHH, MUS81, UBA6, NAA25, POLR3C, LTV1, NUBP1, CHTOP, YBEY, KPNA6, PRKCE, ATP6V1C1, AP1G2, QRSL1, CYB561D1, MRPL9, LST1, TNNT2, MZF1, EXOSC5, DUSP22,
UBE2J2, ORC4, LTB4R2, LDB1
